Set: ERK5-IN-2_Panc 03.27
Species: Homo sapiens
Database: Harmonizome dataset Tahoe Therapeutics Tahoe 100M Perturbation Atlas
Description: ERK5-IN-2 perturbation in Panc 03.27 cell line (Tahoe Therapeutics)
Set type: drug perturbation
Association: gene-drug perturbation associations by differential expression of gene following drug perturbation
Measurement: gene expression by RNA-seq

Increased expression (100):
TPT1 HSP90AB1 LAMB3 LAMC2 ZSWIM6 ABTB2 SMAD3 HSP90AA1 EEF2 AGAP1 ACTG1 HIVEP2 VEGFA IGF2BP2 SQSTM1 NAV2 TJP1 ANXA2 MYO5B RPS6 RPS8 RPS3 TMSB4X EEF1A1 RPL37A
RPS12 RPL23 TRIO CD44 SAMD4A PPP1R15A PLEC BACE2 SVIL RNF213 RPS17 MYL6 GBE1 LOC102724023 FAM107B HDAC9 LPP RPL37 INTS6 DSPP RPL13A FN1 JARID2 RPL12 MYO1E
IGFBP3 BRD2 HSPA8 RPS19 SEPTIN9 FLNA RPL31 NFKBIA FMNL2 FTH1 SPTAN1 MUC16 DDX5 MAP4K4 EIF3A EXT1 GRB10 GOLGB1 ARIH1 MYH9 EGFR RPL26 ST14 RAB7A RPS27A
ADAMTS9 AKAP13 RPS18 ATF3 EIF4G1 PPARD MACF1 EEF1G NPM1 ITGA3 RPL19 EIF1 SLCO3A1 LMO7 SIK3 DIAPH1 SH3KBP1 AKAP12 ARHGAP26 KIAA1671 NEDD9 PLSCR1 RAPGEF2 SHANK2 UBE2E2

Decreased expression (100):
- GAPDH (glyceraldehyde-3-phosphate dehydrogenase)
- GPRC5A (G protein-coupled receptor class C group 5 member A)
- ANLN (anillin, actin binding protein)
- TOP2A (DNA topoisomerase II alpha)
- EPS8 (EGFR pathway substrate 8, signaling adaptor)
- DLG1 (discs large MAGUK scaffold protein 1)
- SMC4 (structural maintenance of chromosomes 4)
- HSP90B1 (heat shock protein 90 beta family member 1)
- MKI67 (marker of proliferation Ki-67)
- DIAPH3 (diaphanous related formin 3)
- HIF1A (hypoxia inducible factor 1 subunit alpha)
- FAM3C (FAM3 metabolism regulating signaling molecule C)
- NUCKS1 (nuclear casein kinase and cyclin dependent kinase substrate 1)
- LY6E (lymphocyte antigen 6 family member E)
- UGCG (UDP-glucose ceramide glucosyltransferase)
- PLAT (plasminogen activator, tissue type)
- HSPA5 (heat shock protein family A (Hsp70) member 5)
- ARHGAP29 (Rho GTPase activating protein 29)
- RIOK3 (RIO kinase 3)
- TMEM123 (transmembrane protein 123)
- NRIP1 (nuclear receptor interacting protein 1)
- ITGB1 (integrin subunit beta 1)
- ARL6IP1 (ARL6 interacting reticulophagy regulator 1)
- NT5C2 (5'-nucleotidase, cytosolic II)
- NPEPPS (aminopeptidase puromycin sensitive)
- AHNAK (AHNAK nucleoprotein)
- CENPF (centromere protein F)
- CD2AP (CD2 associated protein)
- CAV1 (caveolin 1)
- FUT8 (fucosyltransferase 8)
- PABPC1 (poly(A) binding protein cytoplasmic 1)
- SLC25A36 (solute carrier family 25 member 36)
- ECT2 (epithelial cell transforming 2)
- BCL2L1 (BCL2 like 1)
- TMSB10 (thymosin beta 10)
- MIS18BP1 (MIS18 binding protein 1)
- FOSL1 (FOS like 1, AP-1 transcription factor subunit)
- VCL (vinculin)
- ITGA2 (integrin subunit alpha 2)
- PARD6B (par-6 family cell polarity regulator beta)
- C6orf132 (chromosome 6 open reading frame 132)
- TSC22D2 (TSC22 domain family member 2)
- VAPA (VAMP associated protein A)
- RBM25 (RNA binding motif protein 25)
- TFG (trafficking from ER to golgi regulator)
- MARCHF6 (membrane associated ring-CH-type finger 6)
- PIK3C2A (phosphatidylinositol-4-phosphate 3-kinase catalytic subunit type 2 alpha)
- LIMA1 (LIM domain and actin binding 1)
- WSB1 (WD repeat and SOCS box containing 1)
- WDR45B (WD repeat domain 45B)
- OSBPL3 (oxysterol binding protein like 3)
- RBPJ (recombination signal binding protein for immunoglobulin kappa J region)
- CCNL1 (cyclin L1)
- PDIA3 (protein disulfide isomerase family A member 3)
- PRR11 (proline rich 11)
- AP3B1 (adaptor related protein complex 3 subunit beta 1)
- CAPZA1 (capping actin protein of muscle Z-line subunit alpha 1)
- ASPM (assembly factor for spindle microtubules)
- COPB1 (coat protein complex I subunit beta 1)
- UBA6 (ubiquitin like modifier activating enzyme 6)
- FRMD5 (FERM domain containing 5)
- PLAC8 (placenta associated 8)
- EPCAM (epithelial cell adhesion molecule)
- TPX2 (TPX2 microtubule nucleation factor)
- XPO1 (exportin 1)
- PTBP3 (polypyrimidine tract binding protein 3)
- PDCD10 (programmed cell death 10)
- HMGB2 (high mobility group box 2)
- NFIB (nuclear factor I B)
- CKAP2 (cytoskeleton associated protein 2)
- ADGRG6 (adhesion G protein-coupled receptor G6)
- CKAP5 (cytoskeleton associated protein 5)
- RAD21 (RAD21 cohesin complex component)
- NF1 (neurofibromin 1)
- NAMPT (nicotinamide phosphoribosyltransferase)
- TM4SF1 (transmembrane 4 L six family member 1)
- MAP3K2 (mitogen-activated protein kinase kinase kinase 2)
- H3-3B (H3.3 histone B)
- TXNIP (thioredoxin interacting protein)
- TXNRD1 (thioredoxin reductase 1)
- PIAS1 (protein inhibitor of activated STAT 1)
- ACBD3 (acyl-CoA binding domain containing 3)
- STRN3 (striatin 3)
- CENPE (centromere protein E)
- MYL12B (myosin light chain 12B)
- PERP (p53 apoptosis effector related to PMP22)
- CCNI (cyclin I)
- LMAN1 (lectin, mannose binding 1)
- MTF2 (metal response element binding transcription factor 2)
- OGA (O-GlcNAcase)
- PAN3 (poly(A) specific ribonuclease subunit PAN3)
- ESCO1 (establishment of sister chromatid cohesion N-acetyltransferase 1)
- DLC1 (DLC1 Rho GTPase activating protein)
- VIM (vimentin)
- DPYD (dihydropyrimidine dehydrogenase)
- PTMA (prothymosin alpha)
- KRT19 (keratin 19)
- CMTM7 (CKLF like MARVEL transmembrane domain containing 7)
- CACUL1 (CDK2 associated cullin domain 1)
- TNFRSF21 (TNF receptor superfamily member 21)
